# CPC006 RKO 6H-BRD-A36630025-0.34999999404

Organism: Homo sapiens
Source: Enrichr library LINCS L1000 Chem Pert
Set type: genes differentially expressed after treatment with a drug or compound
Resource: https://clue.io/

Up-regulated or higher (132):
ABCA5, ABCA6, ABHD2, ADCY2, ADRA1A, AFF1, AGO2, AKR1C3, ALDH6A1, ALOX5AP, ALPK1, ANK2, ANKRD2, ANO10, ANP32A, ANXA11, AP2S1, APRT, ARHGAP12, ARID5B, ARL6IP4, ARPC2, ARSD, ASB4, ASPH,
ATG9A, ATP2B3, ATP6V0A2, ATP9B, ATXN2L, AURKA, AZGP1P1, B9D2, BAZ2A, BBIP1, BNIP3L, BRD3OS, BTK, BZW1, C11orf71, CALM1, CAPN10, CARMIL1, CBLL1, CCHCR1, CCKBR, CCN2, CCND2, CCND3, CD80,
CDC14A, CDC14B, CDC40, CDH9, CEP72, CHD3, CHKB, CHMP4A, CLCN6, CLDN7, CLN8, CNOT3, CNOT8, CPNE6, CPOX, CREB3L1, CREBL2, CXCR4, CYP2A7, DAP, DDB2, DNAI2, DNAJC6, ELK4, ENPP1,
FAM234B, FBXO24, FN1, FOXN1, FZD3, GABRA4, GHR, GNAT1, GNAZ, GNL3L, GOLGB1, GUF1, HNRNPA3, HUNK, IFI44L, IGFBP1, IL16, IL22RA1, IPO9, ITCH, ITGA5, ITGA6, ITGB5, JUN, KIF18B,
KRAS, LILRB3, LSM14A, MAPRE3, MARS1, NALF2, NRF1, NRIP1, PDE4DIP, PPP2R5D, PRCP, RAD51C, RASA1, RECK, RSU1, SHB, SPICE1, ST8SIA3, TAF4, TCF12, TM4SF1, TM6SF1, TP53BP1, UBE2C, WASHC3,
ZNF132, ZNF287, ZNF821, ZNF83, ZWINT, ZXDB, ZXDC

Down-regulated or lower (102):
- ACVRL1 (activin A receptor like type 1)
- ADARB1 (adenosine deaminase RNA specific B1)
- ADCY2 (adenylate cyclase 2)
- ADORA1 (adenosine A1 receptor)
- ANKRA2 (ankyrin repeat family A member 2)
- APEX1 (apurinic/apyrimidinic endodeoxyribonuclease 1)
- ATG12 (autophagy related 12)
- ATOX1 (antioxidant 1 copper chaperone)
- ATP6V1D (ATPase H+ transporting V1 subunit D)
- AVPR1A (arginine vasopressin receptor 1A)
- BACE2 (beta-secretase 2)
- BBLN (bublin coiled coil protein)
- BMAL1 (basic helix-loop-helix ARNT like 1)
- BTN3A3 (butyrophilin subfamily 3 member A3)
- CACNB1 (calcium voltage-gated channel auxiliary subunit beta 1)
- CAPNS1 (calpain small subunit 1)
- CAPRIN1 (cell cycle associated protein 1)
- CBS (cystathionine beta-synthase)
- CCT8L2 (chaperonin containing TCP1 subunit 8 like 2)
- CCZ1 (CCZ1 vacuolar protein trafficking and biogenesis associated)
- CDK6 (cyclin dependent kinase 6)
- CEP68 (centrosomal protein 68)
- CLBA1 (clathrin binding box of aftiphilin containing 1)
- CLU (clusterin)
- COL1A2 (collagen type I alpha 2 chain)
- COX7C (cytochrome c oxidase subunit 7C)
- CPA2 (carboxypeptidase A2)
- CRB1 (crumbs cell polarity complex component 1)
- CREB1 (cAMP responsive element binding protein 1)
- CSRP1 (cysteine and glycine rich protein 1)
- CTIF (cap binding complex dependent translation initiation factor)
- CXCL13 (C-X-C motif chemokine ligand 13)
- CYP3A43 (cytochrome P450 family 3 subfamily A member 43)
- DDR2 (discoidin domain receptor tyrosine kinase 2)
- DDX10 (DEAD-box helicase 10)
- DENR (density regulated re-initiation and release factor)
- DIAPH1 (diaphanous related formin 1)
- DNM1 (dynamin 1)
- EDA (ectodysplasin A)
- ENSA (endosulfine alpha)
- ETFB (electron transfer flavoprotein subunit beta)
- EYA2 (EYA transcriptional coactivator and phosphatase 2)
- FOXM1 (forkhead box M1)
- GJB5 (gap junction protein beta 5)
- GNA15 (G protein subunit alpha 15)
- GRIN1 (glutamate ionotropic receptor NMDA type subunit 1)
- GRM1 (glutamate metabotropic receptor 1)
- HDLBP (high density lipoprotein binding protein)
- HSD17B12 (hydroxysteroid 17-beta dehydrogenase 12)
- HSP90AA1 (heat shock protein 90 alpha family class A member 1)
- HTRA1 (HtrA serine peptidase 1)
- IFNA21 (interferon alpha 21)
- KAT6A (lysine acetyltransferase 6A)
- KDELR2 (KDEL endoplasmic reticulum protein retention receptor 2)
- KLHL21 (kelch like family member 21)
- LDB3 (LIM domain binding 3)
- LYRM9 (LYR motif containing 9)
- MIA2 (MIA SH3 domain ER export factor 2)
- MLN (motilin)
- MVB12B (multivesicular body subunit 12B)
- NIT1 (nitrilase 1)
- NMT1 (N-myristoyltransferase 1)
- NUP62 (nucleoporin 62)
- OSGIN1 (oxidative stress induced growth inhibitor 1)
- PEA15 (proliferation and apoptosis adaptor protein 15)
- PLSCR2 (phospholipid scramblase 2)
- PLSCR4 (phospholipid scramblase 4)
- POLR1HASP (POLR1H antisense, pseudogene)
- POU5F1P4 (POU class 5 homeobox 1 pseudogene 4)
- PPAN (peter pan homolog)
- PPP1R7 (protein phosphatase 1 regulatory subunit 7)
- PSMA7 (proteasome 20S subunit alpha 7)
- RBPJ (recombination signal binding protein for immunoglobulin kappa J region)
- RIMS2 (regulating synaptic membrane exocytosis 2)
- RNF128 (ring finger protein 128)
- SKIC2 (SKI2 subunit of superkiller complex)
- SLC29A1 (solute carrier family 29 member 1 (Augustine blood group))
- SLC38A6 (solute carrier family 38 member 6)
- SPTAN1 (spectrin alpha, non-erythrocytic 1)
- SYNRG (synergin gamma)
- TIMM9 (translocase of inner mitochondrial membrane 9)
- TMCC1 (transmembrane and coiled-coil domain family 1)
- TRAPPC3 (trafficking protein particle complex subunit 3)
- VAT1 (vesicle amine transport 1)
- WASF3 (WASP family member 3)
- ZNF783 (zinc finger protein 783)
- ZNF787 (zinc finger protein 787)
- ZNF79 (zinc finger protein 79)
- ZNF839 (zinc finger protein 839)
- ZNF862 (zinc finger protein 862)
- ZNF93 (zinc finger protein 93)
- ZNHIT1 (zinc finger HIT-type containing 1)
- ZNHIT2 (zinc finger HIT-type containing 2)
- ZNHIT3 (zinc finger HIT-type containing 3)
- ZNHIT6 (zinc finger HIT-type containing 6)
- ZP2 (zona pellucida glycoprotein 2)
- ZPBP (zona pellucida binding protein)
- ZRSR2 (zinc finger CCCH-type, RNA binding motif and serine/arginine rich 2)
- ZSCAN12 (zinc finger and SCAN domain containing 12)
- ZSCAN16 (zinc finger and SCAN domain containing 16)
- ZYX (zyxin)
- ZZEF1 (zinc finger ZZ-type and EF-hand domain containing 1)
